Organism: Homo sapiens
Source: Enrichr library LINCS L1000 Chem Pert
Set type: genes differentially expressed after treatment with a drug or compound
Resource: https://clue.io/

Up-regulated or higher (28):
- LHX1 (LIM homeobox 1)
- CPD (carboxypeptidase D)
- NFATC3 (nuclear factor of activated T cells 3)
- NUDT7 (nudix hydrolase 7)
- NRG1 (neuregulin 1)
- APEH (acylaminoacyl-peptide hydrolase)
- CTF1 (cardiotrophin 1)
- JAK3 (Janus kinase 3)
- ALPG (alkaline phosphatase, germ cell)
- PRPF4 (pre-mRNA splicing tri-snRNP complex factor PRPF4)
- AAK1 (AP2 associated kinase 1)
- SNCA (synuclein alpha)
- HNF4A (hepatocyte nuclear factor 4 alpha)
- EIF4B (eukaryotic translation initiation factor 4B)
- AFF1 (ALF transcription elongation factor 1)
- ILK (integrin linked kinase)
- DUT (deoxyuridine triphosphatase)
- ZNHIT2 (zinc finger HIT-type containing 2)
- ZNF79 (zinc finger protein 79)
- G6PC2 (glucose-6-phosphatase catalytic subunit 2)
- BHLHE40 (basic helix-loop-helix family member e40)
- MAPRE3 (microtubule associated protein RP/EB family member 3)
- CLCNKB (chloride voltage-gated channel Kb)
- CASP10 (caspase 10)
- ZNHIT6 (zinc finger HIT-type containing 6)
- KIAA0753 (KIAA0753)
- ZNF783 (zinc finger protein 783)
- DNTTIP2 (deoxynucleotidyltransferase terminal interacting protein 2)

Down-regulated or lower (27):
NAXD, TSPAN3, CLEC1B, BGN, CFLAR, DHRS2, CXCR3, CPS1-IT1, LYRM1, GMNN, ARHGEF2, CPS1, DRAM1, ABCG1, PLOD3, TMEM109, KCTD5, DDX28, AKT1, CLOCK, DNPH1, CDKN2D, CMKLR1, ALDH9A1, NALF2,
LMX1B, ALDOA

Gene list: CPC006 HA1E 24H-valdecoxib-177.6
